etamivan
Homo sapiens, DSigDB

Evidence: expression signature from Connectivity Map microarrays

Down in HL60 cells (2):
FLI1, TMEM135

Down in PC3 cells (5):
- GNL3L (G protein nucleolar 3 like)
- ATM (ATM serine/threonine kinase)
- DCAF7 (DDB1 and CUL4 associated factor 7)
- ZNF652 (zinc finger protein 652)
- GINS4 (GINS complex subunit 4)

Up in PC3 cells (5):
- PIP5K1A (phosphatidylinositol-4-phosphate 5-kinase type 1 alpha)
- APP (amyloid beta precursor protein)
- AP2B1 (adaptor related protein complex 2 subunit beta 1)
- CTSZ (cathepsin Z)
- HIRA (histone cell cycle regulator)
